# NXPE1

Organism: Homo sapiens
Source: Harmonizome dataset LINCS L1000 CMAP CRISPR Knockout Consensus Signatures
Set type: gene perturbation
Association: gene-gene associations by differential expression of gene A following perturbation of gene B
Measurement: gene expression by L1000 assay

neurexophilin and PC-esterase domain family member 1 (NCBI Entrez Gene Database, 120400)

Increased expression (248):
RPS4Y1, SSBP2, KDM5D, DEGS1, ANPEP, CD320, EIF1AY, DPYD, JCHAIN, TPSAB1, CYP1B1, NPTX2, RRS1, DNAJA3, RAPSN, SLC37A4, CHI3L1, WDR7, TRIB2, GJA1, CXCL14, FASN, FGFR3, TMSB15A, POLE2,
CCNF, COLEC12, FADS1, NVL, SRGN, KIF18B, NETO2, RXRA, AKR7A2, ARNT2, FAM13A, RTN1, CDC7, PTP4A2, MCOLN1, CDKN2C, ZBTB18, COL6A2, NOTCH3, NUDT11, NR2F1, MYBL1, ZNF395, NRN1, FOXM1,
CNN3, ENO2, NELL2, DHRS11, TMEM164, SFTPA2, COL3A1, FRZB, INSIG1, BRCA1, SGMS1, CD209, AQP3, GRB7, C1orf115, GGA1, KIAA0930, CD40, IGFBP5, HMGN5, DAPK1, PRKDC, MAZ, FCGR2B, SOX9,
TMEM158, ABCC4, C1R, DHCR24, VKORC1, AMD1, ACTL6A, BCAT2, MAOA, NTS, PLK1, RPA3, NEIL3, EMP3, KRT17, FCER2, NSL1, CTNNAL1, FGR, NSD2, SLC3A1, EGLN3, GATM, CA12, ZDHHC6,
NEK2, SPINK5, LCP1, CLEC7A, DHFR, SNRNP40, KRT2, CNTNAP2, CENPB, LSM2, BIRC5, ELOVL6, GGCT, ZNF217, ENO1, BNIP3, ACACA, ELOVL5, SRM, RNASE1, CHST2, DCLK1, GAPDH, CTNND1, AP2S1,
NCAPD3, CCL22, TNC, EML3, COL6A1, GAL, CHN1, KIF15, NMU, SREBF2, TAF5, PSIP1, GFOD3P, ACP3, MRPS27, TUBB2B, PTMS, TGFB1, TPI1, PRIM1, KRT1, FBLN1, CSTF2T, MMD, TTLL12,
RBM3, TMEM45A, FANCG, CRIP2, CCL13, CRLF1, TMEM106C, KIF4A, CYB5A, TMX4, THOC6, UBXN2B, NRGN, HPF1, JAG2, FXYD2, HMGB2, CHMP6, LBR, PRPS1, HADHA, SCD, BMI1, NAGA, SLIT2,
LORICRIN, TNFSF13B, TOP2A, MPC2, P3H2, PRKCA, MMP1, EHD2, THY1, MAF, DDX3Y, ALOX5, KIF20A, COXFA4L2, HEY1, SNU13, CEP15, FZD2, ZNF606, PAM16, AURKA, MPHOSPH9, PLD3, SEMA3F, CKAP4,
REG1B, ANGEL2, GINS1, LSP1, MELK, GOLM1, RERE, PEX2, NEO1, USP7, PRKAR2B, COPS7A, TNFRSF14, PLPP3, ATP5F1D, PNPLA6, CCNA2, MCM5, DEPP1, SUV39H1, HMGN2, NDUFB6, XRCC6, ERI2, TMEM97,
SEPTIN10, POLD1, COL1A2, PRRC2A, GCG, GTSE1, SH3BGRL, NDP, TROAP, CBX3, SQLE, DDX11, CST6, U2AF2, COPS4, NUCB1, CDK1, ADO, NUBP2, MICALL2, CBS, PPP1R3C, DCK

Decreased expression (248):
MAP7, IFI27, XIC, ANXA3, CXCL8, PROM1, ISG20, TNFAIP3, S100P, CDKN1A, ISG15, CRYAB, AREG, CCN2, MAP1LC3B, KRT23, TNNC1, ABLIM1, FILIP1L, BMP4, SLC38A1, HSPB8, KRT19, TFF1, SGK1,
AZGP1, PERP, TCN1, KLF6, MX1, SAT1, RAB11FIP1, ECM1, MT1X, SCGB2A1, MSRB2, GATA6, PMAIP1, SLC2A10, EPCAM, WIPI1, TPD52L1, DHRS2, FHL2, ALDH1A1, HMOX1, INHBA, CD55, PEG3, HSPH1,
MT1F, ANO1, SLC12A2, TNFRSF10B, FNDC3B, ACTA1, LXN, CKS2, IFIT1, FOSL2, CEACAM6, SP100, F2RL1, PHLDA1, NEBL, DKK1, VNN1, NR4A2, RND3, OPTN, TRIM22, GAB2, IFI6, KRT18, MT1E,
RIGI, JMJD6, IL1B, ESRP1, TUFT1, SQSTM1, GADD45B, GCH1, DIO1, ALDH7A1, ELANE, MCL1, ATF3, HOMER1, IL1A, LCN2, ATP6V1G1, TENT5A, JAK1, APOD, ERP44, CTTN, P4HA2, CRIP1, CLDN7,
PHYH, HBEGF, LGALS3BP, YPEL5, MPO, H2BC12, BTG2, GRAMD2B, MVP, OSR2, ADAM10, GPRC5A, IL32, NEU1, MT2A, ZMAT3, KLHL24, EGR1, MT1HL1, CFD, RASSF2, ZNF165, ZBTB38, TTC39A, TTN,
OXTR, ATP6V0E1, DDIT3, RARRES1, VCAN, RBMS1, TAP1, PTHLH, MAGED2, ABCB1, CXCL1, NFKBIA, SIK1, PHACTR2, SERPINB1, RIPK2, HTATIP2, MYL2, MB, CEMIP, MYC, EFHD1, SH3YL1, LGMN, SLC2A3,
TEX10, KLK10, SOX4, MYOF, SRPX2, FOSB, PLK2, THBS2, H2BC5, NT5E, TSPAN13, PIK3IP1, PLCB4, SCGB2A2, SLC27A2, POLDIP2, TGIF1, PIP, LAMA2, SFRP4, TNNC2, AMIGO2, MIR22HG, AKAP12, HSPD1,
IRS2, ABAT, IER5, PRNP, ATP9A, TDRD7, CLIC3, BAZ2B, FBLN5, RUNX1, MBNL2, RNFT1, C3orf52, TIPARP, DRAM1, RNASET2, PSAP, CYBA, GASK1B, MT1H, RTN2, SLC67A1, SNAPC1, BTG1, IER3,
MICB, CAVIN2, CALB1, ZBTB10, CCL20, DNAJB2, TPBG, SMPX, RALA, MYL1, MT1G, THBS1, CCL14, TACSTD2, PPP1R15A, UBE2H, CHGB, MYO6, S100A10, GSN, CRK, ARPC1B, MCM2, AKIRIN1, FBN1,
SLC7A6, GLIPR1, NOX4, PIGP, MLXIP, RRAGC, NCOA3, ACKR3, KCNJ16, S100A12, SERPINB2, FABP4, PTBP3, CTSB, HSPA1A, CKM, IL6, PAWR, RYBP, MFAP5, PDP1, SAMD9, GDF15

Link: https://ncbi.nlm.nih.gov/gene/120400
